CPC006 HEPG2 6H-tw 37-10.0
Homo sapiens, Enrichr library LINCS L1000 Chem Pert

Set type: genes differentially expressed after treatment with a drug or compound
Resource: https://clue.io/

Up-regulated or higher (74):
AASS ABCA4 ACVR1 ADH5 AP3D1 APBA1 APOE ARHGAP33 ARHGEF3 ARIH1 ASRGL1 ATP2C1 BBIP1 BIRC2 BMP10 C5 CARMIL1 CCDC144A CCDC198 CCDC92 CD3E CDC42EP1 CDH3 CDHR1 CEP72
CEP76 CLDN14 CLDN15 CLEC7A COL8A2 COLEC12 COLGALT2 COLQ CPD CREB1 CYP3A7 DSP EIF3M EIF5A ELK4 ERAL1 ERLIN1 ESR1 FAIM FBXO9 FLJ42627 GADD45B GAR1 GNAI2 GPATCH1
GRN GTF2H3 HBB HDAC6 IFT122 KAT7 KHDRBS3 LAP3 NKAPD1 PAX4 PLCE1 PRY RAP1GAP RBM15B RHOV SH3BP5 SIRT3 SLC14A2 SLC5A6 TANK TCERG1 TLCD3A UGT8 ZC3H7B

Down-regulated or lower (41):
- AFF1 (ALF transcription elongation factor 1)
- AGGF1 (angiogenic factor with G-patch and FHA domains 1)
- ARHGDIA (Rho GDP dissociation inhibitor alpha)
- ATOSB (atos homolog B)
- ATP8B2 (ATPase phospholipid transporting 8B2)
- BATF (basic leucine zipper ATF-like transcription factor)
- C6orf62 (chromosome 6 open reading frame 62)
- CASP1 (caspase 1)
- CFLAR (CASP8 and FADD like apoptosis regulator)
- CHST3 (carbohydrate sulfotransferase 3)
- CNTLN (centlein)
- COL11A2 (collagen type XI alpha 2 chain)
- DCAF16 (DDB1 and CUL4 associated factor 16)
- DSG2 (desmoglein 2)
- ETF1 (eukaryotic translation termination factor 1)
- FYN (FYN proto-oncogene, Src family tyrosine kinase)
- GATA2 (GATA binding protein 2)
- GINS3 (GINS complex subunit 3)
- H2AC8 (H2A clustered histone 8)
- HAX1 (HCLS1 associated protein X-1)
- HSPH1 (heat shock protein family H (Hsp110) member 1)
- IFNA2 (interferon alpha 2)
- IGHM (immunoglobulin heavy constant mu)
- LAPTM5 (lysosomal protein transmembrane 5)
- MELK (maternal embryonic leucine zipper kinase)
- MYL9 (myosin light chain 9)
- NRP1 (neuropilin 1)
- OXCT1 (3-oxoacid CoA-transferase 1)
- PKLR (pyruvate kinase L/R)
- PLSCR2 (phospholipid scramblase 2)
- PLXNA1 (plexin A1)
- RFPL2 (ret finger protein like 2)
- RPL18 (ribosomal protein L18)
- SHTN1 (shootin 1)
- SIKE1 (suppressor of IKBKE 1)
- SLC22A1 (solute carrier family 22 member 1)
- SLC3A2 (solute carrier family 3 member 2)
- SOX11 (SRY-box transcription factor 11)
- SSTR3 (somatostatin receptor 3)
- SYNRG (synergin gamma)
- ZNF586 (zinc finger protein 586)
